Signature: RAPAMYCIN
Species: Homo sapiens
Database: PTMsigDB
Category: sites that change under a treatment, curated by PhosphoSitePlus

Proteins with sites that go up (5):
- EIF4E (eukaryotic translation initiation factor 4E): S209 up; PMID 17724079, 19276368, 19934253
- IGFBP1 (insulin like growth factor binding protein 1): S126 up; S144 up; S194 up; PMID 24437487, 26714229
- MAPK1 (mitogen-activated protein kinase 1): Y187 up; PMID 16803888, 20837138
- MAPK3 (mitogen-activated protein kinase 3): T202 up; Y204 up; PMID 16803888, 20837138
- PRKAA1 (protein kinase AMP-activated catalytic subunit alpha 1): T183 up; PMID 20135346, 20656472

Proteins with sites that go down (15):
- DNAJC2 (DnaJ heat shock protein family (Hsp40) member C2): S47 down; S49 down; PMID 20736484, 21659604
- RRN3 (RNA polymerase I transcription factor RRN3): S44 down; PMID 15004009, 19276368
- MAF1 (MAF1 negative regulator of RNA polymerase III): S75 down; S60 down; S68 down; PMID 20543138, 20516213, 21659604
- MTOR (mechanistic target of rapamycin kinase): S2481 down; S2448 down; PMID 19244117, 20501647, 19487463, 20135346, 20616057, 26740621
- AKT1S1 (AKT1 substrate 1): S183 down; PMID 18372248, 21659604, 26876939
- LARP1 (La ribonucleoprotein 1, translational regulator): S849 down; S850 down; S853 down; PMID 19276368, 20736484
- EIF4EBP1 (eukaryotic translation initiation factor 4E binding protein 1): T46 down; T37 down; S65 down; T70 down; PMID 12912989, 11799119, 10942774, 9465032, 19276368, 25797247 and 3 more
- LIMA1 (LIM domain and actin binding 1): S228 down; PMID 19276368, 21659604
- CDKN1B (cyclin dependent kinase inhibitor 1B): T157 down; PMID 18570873, 19118035
- SGK1 (serum/glucocorticoid regulated kinase 1): S422 down; PMID 18570873, 25797247, 20832730
- RICTOR (RPTOR independent companion of MTOR complex 2): T1135 down; PMID 20736484, 20501647, 19935711
- RPS6 (ribosomal protein S6): S235 down; S236 down; S240 down; S244 down; PMID 17908691, 17334390, 15208673, 19276368, 16322256, 20124472 and 11 more
- RPS6KB1 (ribosomal protein S6 kinase B1): S447 down; T444 down; T412 down; PMID 15070696, 15304500, 16397245, 15028555, 16322256, 21659604 and 35 more
- ESR1 (estrogen receptor 1): S167 down; PMID 19112174, 19925796
- ULK1 (unc-51 like autophagy activating kinase 1): S758 down; PMID 21383122, 24998849
